Set: LJP006 MDAMB231 24H-dasatinib-1.11
Species: Homo sapiens
Database: Enrichr library LINCS L1000 Chem Pert
Set type: genes differentially expressed after treatment with a drug or compound
Resource: https://clue.io/

Up-regulated or higher (92):
AGR2 TMEM100 TTC3 ICAM1 GLRX AKR1C3 GLUL RALGDS CCNG2 RNASET2 SLC2A3 DDIT4 ORAI3 ALDOC TSC22D3 CHMP2A MXI1 GRN HLA-DRA DUSP4 NFKBIA SSR4 ASS1 SULT1A1 CD55
LTBP3 TPP1 FCGRT ME1 ENO2 C1S FTH1 IDS ASMTL VGLL4 GOLGA8A FOXO4 CTSE YPEL5 PRDX2 VEGFA CD74 PIR LXN DDR1 HLA-DRB1 HLA-DMA NDN CBLB TM7SF2
ALDH3A1 C3 LDLR VAT1 DEPTOR ZCCHC24 BEX3 PBXIP1 GOLGA8B G6PD WNT5A IFITM1 NEU1 C1R CLU ARMCX3 ETV1 MSMO1 ETFB CFI SCD HLA-DPA1 APOD SEL1L3 TXNIP
KDM3A DLK1 BNIP3 MDK AOPEP LGALS3BP AKR1C1 TRIB2 GSTM3 ACKR3 AKR1C2 SERPINB1 ABCC3 EPHX1 B3GNT1 GBP2 SIDT2

Down-regulated or lower (86):
- APOBEC3B (apolipoprotein B mRNA editing enzyme catalytic subunit 3B)
- ARHGAP29 (Rho GTPase activating protein 29)
- ASF1B (anti-silencing function 1B histone chaperone)
- AURKA (aurora kinase A)
- AXL (AXL receptor tyrosine kinase)
- BOP1 (BOP1 ribosomal biogenesis factor)
- BZW2 (basic leucine zipper and W2 domains 2)
- CCN2 (cellular communication network factor 2)
- CCNA2 (cyclin A2)
- CDC42 (cell division cycle 42)
- CDC6 (cell division cycle 6)
- CDCA4 (cell division cycle associated 4)
- CDCA8 (cell division cycle associated 8)
- CDK1 (cyclin dependent kinase 1)
- CENPA (centromere protein A)
- CENPU (centromere protein U)
- CEP55 (centrosomal protein 55)
- CHEK1 (checkpoint kinase 1)
- CLDN3 (claudin 3)
- COL3A1 (collagen type III alpha 1 chain)
- COTL1 (coactosin like F-actin binding protein 1)
- CRIM1 (cysteine rich transmembrane BMP regulator 1)
- CXCL14 (C-X-C motif chemokine ligand 14)
- DBF4 (DBF4-CDC7 kinase regulatory subunit)
- DONSON (DNA replication fork stabilization factor DONSON)
- DTL (denticleless E3 ubiquitin protein ligase adapter)
- EIF5A (eukaryotic translation initiation factor 5A)
- EREG (epiregulin)
- ETS1 (ETS proto-oncogene 1, transcription factor)
- EZH2 (enhancer of zeste 2 polycomb repressive complex 2 subunit)
- FANCI (FA complementation group I)
- FEN1 (flap structure-specific endonuclease 1)
- FOSL1 (FOS like 1, AP-1 transcription factor subunit)
- FOXM1 (forkhead box M1)
- GGH (gamma-glutamyl hydrolase)
- GINS1 (GINS complex subunit 1)
- GINS2 (GINS complex subunit 2)
- GRB14 (growth factor receptor bound protein 14)
- GRIA2 (glutamate ionotropic receptor AMPA type subunit 2)
- HELLS (helicase, lymphoid specific)
- HMGB2 (high mobility group box 2)
- HOXB6 (homeobox B6)
- HOXB7 (homeobox B7)
- ITGA6 (integrin subunit alpha 6)
- KIF11 (kinesin family member 11)
- KRT23 (keratin 23)
- LMNB1 (lamin B1)
- MCM10 (minichromosome maintenance 10 replication initiation factor)
- MCM2 (minichromosome maintenance complex component 2)
- MCM3 (minichromosome maintenance complex component 3)
- MCM4 (minichromosome maintenance complex component 4)
- MCM5 (minichromosome maintenance complex component 5)
- MCM6 (minichromosome maintenance complex component 6)
- MCM7 (minichromosome maintenance complex component 7)
- MELK (maternal embryonic leucine zipper kinase)
- MYBL1 (MYB proto-oncogene like 1)
- NDC80 (NDC80 kinetochore complex component)
- PBK (PDZ binding kinase)
- PCNA (proliferating cell nuclear antigen)
- PEA15 (proliferation and apoptosis adaptor protein 15)
- PLK1 (polo like kinase 1)
- POLE2 (DNA polymerase epsilon 2, accessory subunit)
- PRIM1 (DNA primase subunit 1)
- PRKAG2 (protein kinase AMP-activated non-catalytic subunit gamma 2)
- PRKDC (protein kinase, DNA-activated, catalytic subunit)
- PUF60 (poly(U) binding splicing factor 60)
- RAD51AP1 (RAD51 associated protein 1)
- RANBP1 (RAN binding protein 1)
- RCAN1 (regulator of calcineurin 1)
- RFC3 (replication factor C subunit 3)
- RGS20 (regulator of G protein signaling 20)
- RRM2 (ribonucleotide reductase regulatory subunit M2)
- SERPINE1 (serpin family E member 1)
- SLBP (stem-loop histone mRNA binding protein)
- SLC43A3 (solute carrier family 43 member 3)
- SPATS2L (spermatogenesis associated serine rich 2 like)
- SPDL1 (spindle apparatus coiled-coil protein 1)
- SUV39H1 (SUV39H1 histone lysine methyltransferase)
- TACC3 (transforming acidic coiled-coil containing protein 3)
- TEAD4 (TEA domain transcription factor 4)
- TMPO (thymopoietin)
- TPX2 (TPX2 microtubule nucleation factor)
- UBE2C (ubiquitin conjugating enzyme E2 C)
- USP1 (ubiquitin specific peptidase 1)
- VRK1 (VRK serine/threonine kinase 1)
- ZWINT (ZW10 interacting kinetochore protein)
